CPC019 A549 24H-wortmannin-10.0
Homo sapiens, Enrichr library LINCS L1000 Chem Pert

Set type: genes differentially expressed after treatment with a drug or compound
Resource: https://clue.io/

Up-regulated or higher (84):
ABR, AGPAT1, AKAP13, ALDH1L1, ALDH9A1, ALDOA, AMELY, ANK1, AOX1, APOE, ARAP2, ARHGEF17, ARSD, ASCL1, ATP2A3, ATP2B1, ATXN10, ATXN2L, BCLAF1, BMAL1, CACNB2, CAPG, CCNI, CCR9, CD4,
CDC14A, CDK2AP1, CEP68, CLEC1B, CLU, COPS7B, COPS8, CREBBP, DCAF11, DGCR6L, DNAJC6, DPT, DTL, DTX2, ELK4, EMG1, ENDOU, ENSA, FOXC2, FOXI1, GJD2, GNG5, H2BC8, HUNK, HUS1,
ICAM2, KBTBD11, KBTBD2, KCND3, KLHL26, KLHL9, KRIT1, KRT31, KRT5, LHCGR, MAGI1, MIA2, NOX4, NPRL3, NR0B1, NR0B2, NRXN2, NUDT2, OR7A5, PGGT1B, PRC1, PRDM1, PRPF4, PTGDR, PTMA,
QKI, RTN3, TAPBPL, TAX1BP1, ULK2, WSB1, YIPF1, ZKSCAN4, ZNF646

Down-regulated or lower (66):
ACOT13, ACTB, ANKRD36BP2, APEH, AQP1, ARHGDIB, ARID5A, ARIH2, ARSB, ASB1, ASRGL1, ASS1, ATP5MJ, AURKA, BABAM2, C2CD2, CD47, CD86, CDKL5, CENPA, CEP290, CES3, CLDN7, CLDN9, CNPPD1,
CXCL2, DAXX, DEGS1, DNTTIP2, DUSP3, EIF4B, EIF4EBP1, ELF5, ERG, EVA1B, FAT1, FERMT2, FRAT2, GFI1B, GNPDA1, GPR25, GRID2, GRK3, GUCY1A2, H2AC8, HROB, IARS2, LAGE3, LYRM1, MAPK13,
MYL9, NENF, OXCT1, PAPPA2, PLSCR1, PSME2, SNCA, SNHG20, STAT5B, STX1A, TFDP1, TIMM17B, TOR1A, ZNF821, ZNF83, ZNF862
